Silenced gene: RTF1
Species: Homo sapiens
Database: CM4AI KOLF21J CRISPRi Gene Perturbation Atlas, Harmonizome

Up-regulated genes (226):
ABCA4, ACADL, ACSBG1, ADAM18, ADAM2, ADPRH, AGBL4, AHR, ALX4, ANKRD16, APOBEC4, AQP1, ARHGAP4, ARMC12, ARR3, ASB12, ASB9, ATP10B, ATP12A, ATP6V1E2, AVPR1B, AZGP1, B3GNT3, BDKRB2, BTK,
C10orf88, C18orf63, C5AR2, CARD16, CCDC38, CD53, CDH17, CDH19, CDK1, CELF6, CFB, CFHR1, CGREF1, CHRNB2, CLIP4, CMPK2, COQ3, COX6A2, CPA2, CPNE5, CRB1, CTXN2, CYP2A13, CYRIA, DEFB109B,
DNAI7, DNAJC12, DSC1, EBF3, EBF4, ELANE, ELMOD1, ENPP5, EQTN, ESD, ESR1, ETS2, EXOC1L, F11, FAM177B, FAM9B, FBXO39, FBXO40, FGF9, FGL2, FHL5, FOSB, FUBP1, GDPD3, GFI1,
GOLGA8R, GPR149, GPR150, GPR83, GRP, GRSF1, H1-8, H3C3, HBA2, HENMT1, HNRNPC, ICAM4, IFNL4, IGSF5, IL10RA, IL1A, IL40, INSL3, ITGA11, ITGAE, ITIH2, ITPRID1, JAZF1, KCNA1, KIF12,
KL, KLB, KLHDC1, KLHDC10, LAMP2, LDHC, LRRC43, LTK, LY6K, MACF1, MAGEA9B, MAL, MAP3K7CL, MEOX1, MMP19, MRPS18C, MRPS21, MSX2, MUCL3, MYL5, MYO7A, NCR3LG1, NIM1K, NIPAL4, NKX6-2,
NLRC3, NOTCH2NLR, NSG2, NXPH2, OOSP1, OR14A16, OR2AG1, OR52A5, OR52N2, OR52N5, ORAI2, OXER1, P2RX1, PAPOLB, PCDHA9, PECAM1, PGA5, PGLYRP2, PHEX, PHOX2A, PHTF2, PIH1D2, PIWIL2, PLA2G12B, PLB1,
PLIN1, PLS1, PLS3, POMK, PROM2, PTER, PTPN7, PUDP, RAB11FIP5, RAB3IL1, RASSF1, RERGL, RGS4, RIIAD1, RNF227, ROPN1, RPEL1, RPL36AL, SAMD5, SBSN, SELPLG, SERPINA10, SERPINA11, SFI1, SFTA2,
SLC25A46, SLC38A8, SLC39A14, SLC51B, SMIM28, SMIM36, SMIM43, SMPD1, SMTNL1, SOAT2, SP140, SP6, SPATA32, SPATS1, SSTR5, ST8SIA4, SULF1, SUN2, SV2B, SYNPO2L, TANGO6, TAS2R40, TBL2, TCAP, TERB1,
TFEC, TIGD4, TM4SF19, TMC3, TMEM138, TMEM141, TMEM182, TPPP2, TSPAN32, TTF2, UBE2L3, UCN3, UGT1A8, USP47, VSIG1, VSTM2A, WFDC10A, YBX1, ZAR1, ZFP57, ZIC4, ZNF135, ZNF169, ZNF487, ZNF564,
ZNF607
